Gene list: CHEMBL2172374
Species: Homo sapiens
Database: Enrichr library Proteomics Drug Atlas 2023
Set type: proteins whose abundance changes after treatment with a compound
Resource: https://www.nature.com/articles/s41587-022-01539-0

Up-regulated or higher (145):
- GUK1 (guanylate kinase 1)
- DEPDC1B (DEP domain containing 1B)
- THUMPD2 (THUMP domain 2 tRNA and snRNA guanosine methyltransferase)
- MACC1 (MET transcriptional regulator MACC1)
- PSMB10 (proteasome 20S subunit beta 10)
- ROGDI (rogdi atypical leucine zipper)
- PACC1 (proton activated chloride channel 1)
- ANKRD22 (ankyrin repeat domain 22)
- HACE1 (HECT domain and ankyrin repeat containing E3 ubiquitin protein ligase 1)
- CEP104 (centrosomal protein 104)
- SLC1A1 (solute carrier family 1 member 1)
- PLEKHA2 (pleckstrin homology domain containing A2)
- MAP4K4 (mitogen-activated protein kinase kinase kinase kinase 4)
- FAAH (fatty acid amide hydrolase)
- NAT14 (N-acetyltransferase 14 (putative))
- TMEM131L (transmembrane 131 like)
- HYKK (hydroxylysine kinase)
- DENND5B (DENN domain containing 5B)
- TLCD4 (TLC domain containing 4)
- TICRR (TOPBP1 interacting checkpoint and replication regulator)
- SEC22A (SEC22 homolog A, vesicle trafficking protein)
- SLC25A52 (solute carrier family 25 member 52)
- PECR (peroxisomal trans-2-enoyl-CoA reductase)
- NEIL3 (nei like DNA glycosylase 3)
- PRIMPOL (primase and DNA directed polymerase)
- BMPR1A (bone morphogenetic protein receptor type 1A)
- CRCP (CGRP receptor component)
- SNX16 (sorting nexin 16)
- ZNF600 (zinc finger protein 600)
- TBC1D22B (TBC1 domain family member 22B)
- GATD1 (glutamine amidotransferase class 1 domain containing 1)
- ATXN7L3 (ataxin 7 like 3)
- IMPA2 (inositol monophosphatase 2)
- GK (glycerol kinase)
- ZNF184 (zinc finger protein 184)
- CD320 (CD320 molecule)
- ATXN2 (ataxin 2)
- DST (dystonin)
- MED19 (mediator complex subunit 19)
- ULK1 (unc-51 like autophagy activating kinase 1)
- NFE2L1 (NFE2 like bZIP transcription factor 1)
- PDK2 (pyruvate dehydrogenase kinase 2)
- SS18 (SS18 subunit of BAF chromatin remodeling complex)
- IFT22 (intraflagellar transport 22)
- PHPT1 (phosphohistidine phosphatase 1)
- MTSS2 (MTSS I-BAR domain containing 2)
- ATP23 (ATP23 metallopeptidase and ATP synthase assembly factor homolog)
- ZNF518A (zinc finger protein 518A)
- CENPH (centromere protein H)
- PIGA (phosphatidylinositol glycan anchor biosynthesis class A)
- NEBL (nebulette)
- MDM2 (MDM2 proto-oncogene)
- LTBP4 (latent transforming growth factor beta binding protein 4)
- TBC1D16 (TBC1 domain family member 16)
- ZNF316 (zinc finger protein 316)
- ELFN2 (extracellular leucine rich repeat and fibronectin type III domain containing 2)
- E2F2 (E2F transcription factor 2)
- ADAM22 (ADAM metallopeptidase domain 22)
- SPIN4 (spindlin family member 4)
- PTPRU (protein tyrosine phosphatase receptor type U)
- UQCRH (ubiquinol-cytochrome c reductase hinge protein)
- ZNF317 (zinc finger protein 317)
- ZBED5 (zinc finger BED-type containing 5)
- IRF2 (interferon regulatory factor 2)
- TTLL4 (tubulin tyrosine ligase like 4)
- CDK18 (cyclin dependent kinase 18)
- BORCS7 (BLOC-1 related complex subunit 7)
- ZSCAN31 (zinc finger and SCAN domain containing 31)
- FOXRED2 (FAD dependent oxidoreductase domain containing 2)
- CYP24A1 (cytochrome P450 family 24 subfamily A member 1)
- MIGA2 (mitoguardin 2)
- B4GALT2 (beta-1,4-galactosyltransferase 2)
- CISD3 (CDGSH iron sulfur domain 3)
- FOXO1 (forkhead box O1)
- FOXC1 (forkhead box C1)
- PDP2 (pyruvate dehydrogenase phosphatase catalytic subunit 2)
- FLYWCH1 (FLYWCH-type zinc finger 1)
- ZNF275 (zinc finger protein 275)
- PPP1R14C (protein phosphatase 1 regulatory inhibitor subunit 14C)
- UBE2E2 (ubiquitin conjugating enzyme E2 E2)
- S100A5 (S100 calcium binding protein A5)
- ZDHHC21 (zDHHC palmitoyltransferase 21)
- ENOX2 (ecto-NOX disulfide-thiol exchanger 2)
- PXK (PX domain containing serine/threonine kinase like)
- SEZ6L2 (seizure related 6 homolog like 2)
- HMCES (5-hydroxymethylcytosine binding, ES cell specific)
- POLI (DNA polymerase iota)
- ID1 (inhibitor of DNA binding 1)
- FKTN (fukutin)
- TMCC3 (transmembrane and coiled-coil domain family 3)
- MFF (mitochondrial fission factor)
- DPP4 (dipeptidyl peptidase 4)
- GAB1 (GRB2 associated binding protein 1)
- SS18L1 (SS18L1 subunit of BAF chromatin remodeling complex)
- ARL4A (ARF like GTPase 4A)
- ARG2 (arginase 2)
- RASGRP2 (RAS guanyl releasing protein 2)
- NHS (NHS actin remodeling regulator)
- PAQR7 (progestin and adipoQ receptor family member 7)
- NR3C1 (nuclear receptor subfamily 3 group C member 1)
- AGPAT1 (1-acylglycerol-3-phosphate O-acyltransferase 1)
- DEPDC1 (DEP domain containing 1)
- ARMCX5 (armadillo repeat containing X-linked 5)
- SEMA3C (semaphorin 3C)
- PAN2 (poly(A) specific ribonuclease subunit PAN2)
- WASHC3 (WASH complex subunit 3)
- FBXW9 (F-box and WD repeat domain containing 9)
- MELTF (melanotransferrin)
- ZNF362 (zinc finger protein 362)
- MARCHF7 (membrane associated ring-CH-type finger 7)
- ZWINT (ZW10 interacting kinetochore protein)
- RBX1 (ring-box 1)
- ZNF354B (zinc finger protein 354B)
- FSTL1 (follistatin like 1)
- ACTR1B (actin related protein 1B)
- PLPP3 (phospholipid phosphatase 3)
- POT1 (protection of telomeres 1)
- NRIP1 (nuclear receptor interacting protein 1)
- CDPF1 (cysteine rich DPF motif domain containing 1)
- UROS (uroporphyrinogen III synthase)
- CSNK1G3 (casein kinase 1 gamma 3)
- OASL (2'-5'-oligoadenylate synthetase like)
- SLC44A2 (solute carrier family 44 member 2 (CTL2 blood group))
- ATP5F1D (ATP synthase F1 subunit delta)
- LRP11 (LDL receptor related protein 11)
- TMCO6 (transmembrane and coiled-coil domains 6)
- TBX3 (T-box transcription factor 3)
- ZNF740 (zinc finger protein 740)
- RMDN2 (regulator of microtubule dynamics 2)
- CDCA7 (cell division cycle associated 7)
- AREG (amphiregulin)
- INPP5F (inositol polyphosphate-5-phosphatase F)
- TFPI (tissue factor pathway inhibitor)
- PDLIM3 (PDZ and LIM domain 3)
- SLC25A39 (solute carrier family 25 member 39)
- CNTLN (centlein)
- USP18 (ubiquitin specific peptidase 18)
- EGFL7 (EGF like domain multiple 7)
- SCRN2 (secernin 2)
- ATF6B (activating transcription factor 6 beta)
- PLAAT3 (phospholipase A and acyltransferase 3)
- RFX2 (regulatory factor X2)
- ZNF646 (zinc finger protein 646)
- ZNF185 (zinc finger protein 185 with LIM domain)
- UHMK1 (U2AF homology motif kinase 1)

Down-regulated or lower (148):
APOBEC3B, LDLR, POLR3K, RELB, AMPD1, RALB, TSKU, BLOC1S6, SLC38A2, NDFIP1, KATNAL1, SYNE3, EDEM2, DUSP6, TSPAN5, LEPROTL1, GAS6, FANCL, DIP2C, CNST, CAPN15, CALB2, PDE4B, SERPINE1, AP4M1,
NCBP2, PARD6B, GPSM2, AEBP2, PCNX1, YOD1, AKAP12, SLC35F6, FN1, EFNB2, ZNF799, LTBP3, SYT1, NFATC2, KCTD6, TMEM9B, TMEM263, SLC35F2, MIIP, DCLK2, TOR1AIP2, HIVEP1, GULP1, FOSL1, UBE3B,
WDR83, SERPINB8, PRRG1, TEP1, RAB31, LAMTOR2, MFGE8, TMX2, WNT16, DDX60, SAT2, SP2, BCAR3, MOSPD1, HDAC5, RPE, BCL9, NDRG1, ZNF444, SDCCAG8, RHBDD1, MAP1LC3B2, ENTPD2, ZBED2, PIAS3,
CADM4, OSGIN2, SLC45A1, HECA, VEZT, PEX7, ZBTB45, IQSEC2, PIP, HMGXB3, F2R, SMURF1, TMEM68, RPP21, MINDY4, TRIB1, IFFO2, SPRY4, SARDH, INPP4B, CLCN5, ERGIC2, CRIM1, NAV3, MYO1G,
APOE, KLHL5, VAMP4, SPPL3, POTEE, PRG4, RCE1, ELK3, FBRSL1, PIGH, F2RL1, CTSV, HMGN4, HRH1, NMRK1, ZNF561, CDC42EP3, NRP1, SP1, ASB7, SEMA7A, ALG2, VWA5B2, AXIN1, EXTL3,
DNAJC30, SPIDR, TPM4, MVB12A, JUN, ABTB1, RBM23, VCAN, PMF1, APOBEC3D, F3, COX11, NAGPA, RERE, CRYM, SYTL3, TNFRSF12A, NFE2L2, POLR2L, SAMD12, SP140L, CHTF8, ERRFI1
